CPC014 PC3 24H-BRD-A52193669-10.0
Homo sapiens, Enrichr library LINCS L1000 Chem Pert

Set type: genes differentially expressed after treatment with a drug or compound
Resource: https://clue.io/

Up-regulated or higher (76):
ADCY2, ADH5, AK2, AP1S1, APOE, APPBP2, ARHGAP26, ARL6IP1, BSPRY, CCKBR, CD44, COCH, CUL9, CYP1A2, DICER1, DSN1, EPB41L1, FGA, FGF14, FOXC2, HERC6, HNF4G, HOMER2, HSP90B1, HSPH1,
IGHM, IMPG1, INTS9, LAMB4, LAP3, LSM14A, MAP2K2, MARS1, MEIS3P1, MELK, MSX1, MTMR8, NBR1, NCAPD2, NCR3, NPEPL1, NPHP4, NPHS1, NPHS2, NR4A2, NREP, NRIP3, OPRM1, PAGR1, PKLR,
PLP1, POU3F2, PRX, PTK2B, PTMA, REEP4, RPA1, RREB1, SERPINB13, SLC26A1, SLC29A1, SLC30A10, SLC38A6, SOD2, SOX11, SPINK2, SRC, SSTR3, TMEM97, TMT1A, TRPM3, UBQLN2, UTP14A, WNT7A, WSB2,
ZNF586

Down-regulated or lower (33):
ALDH7A1, ALPK1, ALPL, AMIGO2, ANXA2P2, AQP1, AURKA, CACNB1, CAPG, CCL18, CEP135, CEP97, CLDN7, CMKLR1, CSGALNACT2, DLEC1, DNPH1, DUSP3, EHD2, ENDOU, EPHA3, FERMT2, GUF1, HLA-DPA1, HNRNPH2,
MVB12B, NRIP1, OXA1L, SASH3, SESN1, TRIM2, TSPAN3, ZDHHC11
